Digoxin-0.26 mg/kg in Corn Oil-Rat-Liver-0.25d
Rattus norvegicus, Enrichr library DrugMatrix

Set type: genes differentially expressed in rat or human cells and tissues after a compound
Resource: https://ntp.niehs.nih.gov/drugmatrix/

Up-regulated or higher (306):
Abca8a, Abhd14b, Acaa2, Acad8, Acadl, Acadm, Acadvl, Acox2, Acsl4, Adh1c, Ahcy, Aif1, Akr1d1, Akr7a3, Amacr, Anapc2, Apcs, Apoa1, Apoa2, Apoe, Asns, Atp5mc3, Atp5pb, Atp6ap2, Atp6v0b,
Atp6v1c1, Atp6v1h, Atrn, Baat, Babam2, Bckdhb, Bet1, Bola1, Bri3, Bsg, Btf3, Bzw1, C4bpa, C9, Canx, Cavin3, Cbr4, Ccdc47, Ccdc86, Cd1d1, Cd302, Cdc42, Cela1, Cmpk1, Col18a1,
Cope, Cops9, Copz2, Cox14, Cox7a2l, Cp, Cpq, Creg1, Csad, Csde1, Ctdsp1, Ctsc, Cxxc5, Cyb5a, Cycs, Cyp17a1, Cyp2c22, Dctpp1, Degs1, Dhrs1, Dio1, Dmac1, Dnajc12, Uox, Dpys,
Dram2, Eef2, Eif2s1, Eif2s2, Eif4ebp1, Enpp2, Erp29, F5, Fabp7, Fads2, Fam98a, Farsb, Fmo1, Fmo5, Gadd45gip1, Gars1, Gc, Gck, Gda, Gdi2, Glyatl2, Gnpnat1, Grpel1, Gstm1, Gsta3, Gstt3,
Hacd2, Hacl1, Herpud1, Hmgcr, Hoga1, Hpn, Hprt1, Hsd17b2, HSD3B, Hspb8, Hspe1, Iars1, Idi1, Immt, Ipo7, Itih4, Itpa, Ivns1abp, Jade1, Kansl1l, Kansl2, Kdelr1, Kgd4, Klf9, Pnp,
Kynu, Lage3, Lamtor1, Ldha, Lmbrd1, LOC100912041, LOC685548, Lrp11, Lrpap1, Macrod1, Maf1, Marchf6, Mat1a, Mbl1, Mcee, Med25, Mrfap1, Mrpl15, Mrpl16, Mrpl17, Mrpl9, Mrps12, Mrps24, Mrps25, Mrps7,
Msmo1, Mst1, Mtch2, Mterf4, Ncln, Ndufa5, Ndufb11, Ndufb8, Nedd4, Nedd8, Nit2, Npm1, Nr0b2, Nr1i2, Nsdhl, Nubp1, Nupr1, Osbpl9, Ostf1, Pbld1, Pcsk6, Pdia3, Pdia4, Pemt, Pfdn1,
Pfdn5, Pfkfb1, Pgrmc1, Pigu, Pitpnb, Pkdcc, Plbd2, Plekhf1, Plg, Pnrc2, Pole4, Polg2, Polr2i, Ppa1, Ppp1ca, Ppp1cc, Ppp2r1b, Prdx4, Prkag1, Prodh2, Psma1, Psma6, Psmb10, Psmb7, Psmc2,
Psmd3, Psmd4, Psmd6, Pttg1ip, Puf60, Pxmp4, Rab11a, Rab29, Rack1, Rarres2, Rbp1, Rdh11, Retsat, RGD1563521, RGD1564906, RGD1565157, Rpl10a, Rpl12, Rpl23, Rpl39, Rps10, Rps20, Rps6, Rraga, RT1-Da,
Rtl8a, Sar1b, Sars1, Sc5d, Sccpdh, Sdf2l1, Sec11a, Sec22b, Selenow, Sephs2, Serpina3c, Serpina3n, Serpind1, Sft2d1, Sh3gl1, Slc10a1, Slc22a1, Slc22a18, Slc25a10, Slc25a20, Slc25a33, Slc27a2, Slc2a2, Slc37a4, Slc3a2,
Slc66a2, Slc6a13, Sln, Snrnp25, Sod1, Spcs3, Srm, Stap2, Stat2, Stradb, Sub1, Sult1e1, Swi5, Tars1, Tbca, Tcp1, Thada, Timcc, Timm23, Tmed7, Tmem147, Tmem176a, Tmem256, Tnfaip1, Tns1,
Tprg1l, Tram1, Trap1, Trim28, Trir, Tspan12, Tst, Ttc1, Txn1, Tyrobp, Ube2b, Ube2v2, Ube2z, Ubl4a, Ubxn6, Urah, Use1, Uso1, Usp2, Uxt, Vnn1, Vps25, Vps29, Wbp2, Wdr12,
Xylb, Yipf1, Yipf5, Yrdc, Zfand6

Down-regulated or lower (294):
Atp5mc2, Zfp36l1, Fasn, Hsd17b12, Ang, Comt, Popdc2, Enpp3, Gbe1, Depp1, Asic3, Nt5e, Reep6, Atp5mc1, Amfr, Cdh1, Adora3, Crot, Atp5f1c, Cfi, Etfb, Ctsh, Acox1, Akap4, Acss2,
Fbxw5, Ndfip1, Hao2, Cyp3a23-3a1, Mpc1, Cfl1, Prdx1, Ugp2, Ethe1, Sult1a1, C1qa, Rdh16, Hspb3, Pxmp2, Maob, Vps51, Zfp36, Sorbs1, Ivd, Dlc1, Stac3, Map2k5, Nr1h4, Nrep, Tgm2,
Tmem150a, Bach1, Ninj1, C4bpb, Vkorc1, Esd, Cdc50a, G6pc1, Snrpb, Inhbe, Ran, Gamt, Ppcs, Fth1, Adi1, Rida, Lgals8, Vmp1, Enpep, Cdo1, Alb, Aox1, Prkd3, Hsd17b10, Smap2,
Mdh2, Auh, Snrpel1, Cpb2, Cyp2e1, Serpina3m, Mfsd2a, Ghdc, Fabp1, Hsbp1, Wdr83os, Hnrnpm, Decr1, Akr1a1, Proc, Katnbl1, Cyp1a2, Azgp1, Atp5f1a, Nme2, Vtn, Hadhb, Acat1, Wbp1l, Fgb,
Lhfpl3, Vegfa, Ugt2b15, Mrpl41, Gk, Tsc22d1, Kank1, Chmp5, Sigmar1, Acsl1, Cyp4f6, Sparc, Ltap1, Gabarap, Dapk1, Ibsp, Unc5a, Hibadh, Mrps35, Cox7b, Ece1, Fbxo9, Vdac3, Sert1, Psmd13,
C2, Rbm8a, Sult2a1, Hspa5, Cxcl12, Tpt1, Adhfe1, Clpp, Hmga2, Rps11, Pts, Dnajc3, Hrg, Rpl32, Smad5, Osgin1, Eci3, Pon2, Adtrp, Clu, Cyp2c11, Pc, Pdia5, Serpina10, Echdc2,
Psmb4, Oaf, Glul, Ddc, Pah, Cth, Gcgr, Perp, Hnrnpk, SULT1C1, Gsta2, Pck1, Cd74, Fam162a, Cltc, Ehhadh, Ndufs2, Bkgd, Gchfr, Park7, Adh4, Dhtkd1, Gsr, Snw1, Glod5,
Slpi, Nptxr, Rnase4, Atp5mf, Pabir1, Rpsa, C3, Cyp51, Churc1, Rpl29, F10, Cisd3, Eif5, Kcna2, Commd5, Cyp8b1, Eef1b2, Insig2, Ldhal1, Hadh, Ebpl, Isca2, Apoc1, Pklr, LOC120102456,
Sdc2, Mag, Khk, Rps3a, Ctsf, Orm1, RGD1561181, Mrps5, Rpl6, Ccl6, Agt, Cpn1, Fzd5, Dpp4, Adra2b, Ywhag, Tspan31, Slco2b1, Nlgn2, Prelid1, Son, Cyp2f4, Cyp3a18, Os9, Nr1h3,
Ndufb7, Rps15, St3gal6, Ndufa3, Chchd3, Fetub, Chpt1, Gckr, Fahd2a, Tmed9, Ppp4r3a, Clta, Cyp7a1, Mif, C8b, Abat, Dusp2, Cops6, Avpr1a, Nfe2l2, Sdhb, Gjb1, Stard10, Rps17, Aadat,
Asgr2, Lipc, Aifm1, As3mt, Ndufv2, Rab5if, Cops2, Gucy1b2, Pecr, Icam1, Hspa8, Fam120a, Prph, Wsb2, Kmo, Uqcrh, Abcb11, Cox5a, Pyroxd2, Myd88, Tmem135, LOC679725, Slc25a25, Tgoln2, Mgst1,
Pon1, Acly, Ciao2a, Cyp2a2, Slc25a30, Irak1, Rps8, Timm10, Pgap6, Asgr1, Dgat2, Rnf130, Aldh6a1, Dstn, C13h1orf115, Aldh3a2, Akr1c14, Fbp1, Hhex
